# GSE153836 11 V 9 FLUOXETINE MOUSE (part 2 of 2)

Organism: Mus musculus
Source: Enrichr library RummaGEO DrugPerturbations 2025
Set type: genes differentially expressed after treatment with a drug or compound
Resource: https://rummageo.com/

Up-regulated or higher, continued:
Zfp467, Dpysl5, Ctnnd2

Down-regulated or lower (1775):
Denr, Noc4l, Cln6, Cald1, Bag2, Tcof1, Rif1, Niban2, Birc5, Jade1, Tmem97, Anp32a, Nectin2, Llph, Ssr2, Icosl, Zzz3, Nr6a1, Siva1, Brca1, Rrp15, Rlim, Ccdc9, Foxm1, Hnrnpa3,
Lrr1, Rai14, Ddx18, Eif2s1, Uchl5, Chek1, Fhod1, Syngr2, Procr, Rpl8, Abcf2, Arhgap19, Apool, Haspin, Rhbdf2, Rnf44, Ddx39b, Mrpl44, Parn, Prkci, Myo1c, Smg5, Ncapg, Rplp2, Stk35,
Ppwd1, Gata6, Clic4, Ripk4, Aen, Cct2, Shcbp1, Flrt3, Zfp207, Eva1a, Krr1, Pkn2, Nrf1, Nfe2l2, Knstrn, Kif5b, Dlgap5, Rpl28, Tjp1, Fancl, Lysmd3, Hsp90ab1, Vps26a, Hmgn5, Pole2,
Bin3, Ocel1, Chaf1a, Cycs, Tpx2, Zbtb42, Mrps27, Ppfibp1, Cenpi, Cenps, Nom1, Slc7a1, Brpf1, Rnf43, Prmt7, Uck2, Grwd1, Prpf4, Ppil1, Cd2ap, Sgo1, Cldn6, Rpl4, Pbk, Cfdp1,
Tmem168, Pdap1, Lamb1, Appbp2, Cdc42bpg, Kdm8, Edem1, Elf1, Nhp2, Npm1, Lsm7, Kars1, Chrnb4, Bcl2l11, Rcl1, Dck, Gtf2e2, Hmmr, Cntrl, E2f4, Rhoa, Serbp1, Psma5, Haus5, Sh3tc2,
Thbs1, Hmgb3, Taf8, Atic, Gspt1, C1qbp, KIF4A, Snap23, Pdia3, Kif18b, Pspc1, Prr11, Grm2, Rhpn2, Dab2, Lig3, Aprt, Myh10, Dut, Ccn2, Rpf2, Utp14a, Dnajc11, Phldb2, Rps20,
Klf5, Cab39l, Cln5, Ercc6l, Me2, Gpsm2, Hspa14, Tnks2, Cldn12, Ing5, Rsl1d1, Hmga2, Zfp185, Arhgef5, Med6, Recql4, Nifk, Pcbp1, Psmc5, Rdx, Tjp2, Srsf1, Lpar2, Tra2b, Xpot,
Usp25, Slc26a1, Elf3, Dram1, Gins1, Top3a, Rpl3, Naa40, Rabggtb, Rpl5, Pdlim7, Pgd, Rnf145, Nexn, Spon2, Cdk1, Pbdc1, Cldn7, Trmt6, Zwilch, Slc43a1, Rpusd2, Arl6ip4, Mphosph10, Pdia5,
Macroh2a1, Smarce1, Gpx4, Nop9, Cbx3, Commd2, Mapkapk2, Dock5, Mpp7, Tex10, Tfrc, Piezo1, Pde4c, Ppat, Actl6a, Stt3a, Tbrg1, Gpd2, Neurod4, Mettl14, Pabpc4, Crybg3, Epha4, Tnpo1, Ccnf,
Cenpk, Cdc23, Pum3, Palb2, Rrs1, Asxl1, B4galnt3, Samhd1, Lzts2, Zmym1, Zfp367, Blm, Pkmyt1, Heatr1, Mthfd1l, Otud7b, Zdhhc6, Fem1c, Fanca, Mis18a, Mix23, Tkt, Gcnt4, M6pr, Tpp2,
Mcm6, Yme1l1, Cep152, Exosc1, Nfkb1, Nes, Nup98, Brip1, Snd1, Mtbp, Nucleolin, Rpl18a, Snrnp48, Tcp1, Fignl2, Tbrg4, Ppp2r1b, Slc19a2, Baz1a, Cenpl, Naca, Plaa, Rpsa, Nubp1, Ctnnd1,
Aco1, Ckap2, Exo1, Cdca7, Sfpq, Kcnk6, Rbm34, Cbx1, Uba2, Tuft1, Api5, Rpl7a, Hells, Adsl, Hnrnpdl, Enkd1, Xrcc3, Txnrd1, Gldc, Cd2bp2, Sf3b3, Pwwp3b, Cdc20, Gnai3, Tfdp2,
Map2k3, Tpd52l2, Isg20l2, Polr2e, Ctsh, Tardbp, Ttc27, Adam19, Rab11fip1, Cdca7l, Mms22l, Lima1, Ptrh2, Lamc1, Echdc2, Hic2, Snx5, Ctcf, Arhgap17, Ptpn2, Rad18, Igf2bp2, Pidd1, Rpl36a, Rpl36al, Scaf11,
Mpg, Rbm8a, Ttk, Cobll1, Ptma, Hmgb2, Sumo1, Rps5, Hoxc5, Sf3a3, Erg28, Xpo1, Cse1l, Nppb, Stn1, Eif4a1, Aqr, Eef1a1, Ruvbl2, Acsl5, Eml3, Gli3, Ptbp1, Ppa1, Smchd1,
Psma6, Espl1, Exosc8, Mrto4, Zfx, Nop16, Tcf19, Qrich1, Eftud2, Sae1, Traip, Ilf3, Wdr76, Rad54b, Stra6, Ccdc25, Cdk12, Pa2g4, Dhx40, Suv39h1, Dtl, Rps6ka6, Emid1, Arid3b, Foxb1,
Ndc1, Pcnt, Rpl32, Trim27, Maea, Ddost, Nin, Raly, Litaf, Ptp4a2, Snx9, Ncapg2, Utp20, Hdac1, Glipr1, Rpl7l1, Gprc5a, Cdc25c, Foxq1, Arfgap2, Tor1aip2, Psma7, Cnot9, Zbtb8os, Eif2s2,
Celf1, B3gnt5, Nup133, Rbm19, Med17, Cyp26a1, Epha2, Fbxo5, Hpf1, Cct7, Dcph1, Slc25a37, Cit, Hspg2, Xrcc1, Smarca5, Cdca5, Tle3, Moxd1, Pak1ip1, Alg6, Plch1, Cemip, Ddx52, Pdia6,
Tpm3, Srsf10, Mtfr1, Cpm, Hmgn1, Ldlr, Eif3i, Tgfbr1, Rad23b, Naa15, Nuak2, Mapk14, Dpp3, Cpsf3, Dnttip2, Pik3c2a, Kctd9, Adrm1, Fxyd3, Mbd4, Rsl24d1, Sf1, Odf2l, Rprd1b, Fen1,
Nup62, Cecr2, Nup85, Eif3a, Idi1, Eif5a, Chd1l, Set, Paxip1, Nol11, Uaca, Rabl3, Cherp, Sumo2, Rplp0, Pacsin2, Tpm4, Polr1c, Lman2, Supv3l1, Eif2b5, Nup205, Rpa1, Chchd3, Myh7b,
Cenpf, Get4, Fignl1, Msh2, Rfc5, Ipo11, Prkd3, Kcnk5, Utrn, Sdc1, Pimreg, Zc3hav1l, Fxr1, Psmd11, Ndnf, Anln, Chst15, Sfr1, Rnps1, Oaz1, Eif4e3, Caap1, Dnajc9, Mtrex, Nhlh2,
Ccnd1, Zbed4, Cd9, Akr1b1, Fbxl14, Prim1, Large2, Arl14ep, Pask, Orc1, Pip5k1b, Orc6, Thrap3, Pphln1, Hes5, Nup210, Banf1, Prc1, Dnmbp, Fam117a, Cep128, Pole, Aurkb, B3galnt2, Dhx32,
Utp15, Fzd7, Rad50, Ncaph, Aebp2, Snrnp200, Shmt2, Nt5dc2, Ninl, Rpl19, Tram1, Trip10, Gmnn, Ola1, Khdrbs1, Agps, Oxsr1, Pcna, Ihh, Dhx16, Nrarp, Thap12, U2af2, Grk6, Ddx19b,
Tgif1, Limd1, Rasl11a, Ppp1ca, Snrpb2, Anp32e, Polr3e, Mtcl1, Gtf3c2, Tead4, Pes1, Vrk2, Ccnj, Slc44a3, Ptpn14, Usp10, Cct6a, Hs3st1, Ppih, Otud4, Tagln2, Lratd2, EIF2S3, Cdca8, Parp2,
Tubg1, Tspan9, Trim71, Cdca3, Ybx3, Gata4, Depdc1b, Epb41l5, Rps19, Zbtb16, Rpf1, Ppm1d, Tcerg1, Lsm4, Hnrnpab, Nudcd2, Pmpca, Pif1, Kmt5a, Nme4, Cdc14a, Hnf1b, Txnl1, Kif2c, Gstcd,
Psat1, Antxr2, Nop14, Prdx1, Qars1, Ubap2, Rpa3, Tnk1, Smarcc1, Plk4, Dctpp1, Ocln, Prdx4, Srp68, Cnbp, Mettl1, Cops2, Wdr36, Hnrnph1, Epha1, Vrk1, Rpl27a, Rbm14, Nusap1, Zbtb39,
Rps28, Nol10, Nap1l1, Metap1, Unc119b, Myh7, Ctnnb1, Nudt5, Nup43, Rtkn2, Lmo7, Pabpc1, Wdhd1, Copb2, Msx2, Cwc22, Spc25, Lsm6, Phf5a, Arl4d, Snrpg, Gucd1, Ska2, Pdk3, Ghitm,
Ermp1, Fbl, Dis3, Fhdc1, Adh5, Wdr75, Aspm, Noc2l, Snrpa1, Mknk2, Cdk2ap1, Ftsj3, Slc25a13, Rpp30, Irf8, Vps4b, Psmc3, Ttll4, Tex30, Ddx1, Mapk1ip1l, Cct8, Gars1, Gmps, Snrpc,
Hmbs, Gen1, Mme, Ctnnal1, Csrnp1, Smc1a, Odc1, Plekha7, Gatad2a, Eif2d, Ormdl2, Cep55, Tacc3, Psmd14, Baiap2l1, Ccnb1, Lrpap1, Mis18bp1, Casp8ap2, Kpna2, Evc2, Raver2, Alyref, Stoml2, Fancd2,
Ackr3, Ipo5, Esco2, Ssb, Erh, Aimp1, Gcnt1, Prmt5, Foxp4, Shq1, Ints13, Psmc3ip, Nek2, Senp1, Crnkl1, Tceal8, Snx6, U2surp, Tnpo3, E2f3, Rbl1, Ormdl1, Tpm1, Chrna3, METTL2A,
Ehd4, Magohb, Mre11a, Gfm1, Aurka, Fam181a, Samm50, Msl3, H2az1, Diaph3, Ddx46, Slc35g1, Ccnd2, Ybx1, Usp39, Inip, Epb41l4a, Kctd11, Fzd6, Ints14, Cstf1, Tbl3, Aaas, Smc2, Ankrd49,
Elac2, Cmtm4, Lap3, Wdr5, Ticrr, Pctp, Prdx5, Lsm14a, Etv3, Pwp2, Edc4, Arid3a, Eif4h, Nup62cl, Rnf4, Vars1, Atad5, KIAA1217, Rps6, Hspd1, Dus1l, Hyou1, H6pd, Marveld2, Eya3,
Asdurf, Tedc1, Fbxo30, Xrcc5, Polr3g, Cep78, Slc16a1, Rrbp1, Zdhhc12, Ehmt1, Ss18, Oat, Eml4, Sfrp2, Sdc4, Pfas, Cbx2, Selenoh, Dcps, Nxt1, Armc10, Kpnb1, Upk3a, Exosc9, Hhipl1,
Hif1an, Prpf31, Wee1, Fsaf1, Dus4l, Bccip, Ccna2, Dtymk, Prps2, Ankrd17, Golm1, Ltv1, Mis12, Lig1, Lsg1, Rps6ka2, Atm, Igdcc3, Hnrnpf, Suclg2, Psmc1, Ube2d3, Gnpat, Tube1, Kat7,
Spc24, Pole3, Poldip3, Cdk11b, Utp3, Cpap, Epb41, Smyd2, Tubgcp4, Sox3, Eef1b2, Ddx39a, Slc26a2, Kif22, Cdc42se2, Dhx9, Haus6, Pdlim1, Cubn, Cenpo, Psme4, Htatsf1, Emg1, Dbx1, Pmaip1,
Saxo6, Slbp, Fgfr2, Hat1, Bend4, Piga, Kif18a, Dazap2, Reep4, Heg1, Dhfr, Ska3, Hspa9, Kdelr3, Ddx10, Serp1, Lbr, Zfp217, Chaf1b, Tars1, Ddx3x, Rbbp7, Rad9a, Jpt2, Tcf3,
Rpl11, Srrt, Nfxl1, Ppp4r2, Lrwd1, Rad54l, Nde1, Cntrob, Wdr77, Umod, Eif2a, Pwp1, Brd8, Npat, Gtse1, Rrp12, Luzp1, Top2a, Trip6, Maml1, Fzd2, Hrob, Ube2c, Tnfrsf12a, Gpx3,
Mcm7, Mars1, Rnf169, Zgrf1, Tubgcp3, Lin54, Tfpi, Ankhd1, Wapl, Polr2j, Med8, Tgfbrap1, Mdk, Mrpl40, Rps11, Galnt7, Ccdc61, G3bp1, Parp1, Copz1, Rbm12, Dbf4, F11r, Suz12, Rcc1,
Clic6, Psmb6, Nuf2, Uba6, Ncapd2, Rps25, Mak16, Trp53, Oard1, Ahcy, Med4, Ska1, Rfc1, Cenpq, Dnajc8, Srsf7, Itgb3bp, Rps27l, Nelfe, Bub1b, Hnrnpa2b1, Smcr8, Polr2b, Nmd3, Pax6,
Rbm17, Bzw1, Myo5b, Rbm38, Rpl10, Alad, Slc25a30, Dnmt1, Acp1, Ssrp1, Klf4, Snrpb, Nras, Dscc1, Mrtfb, Troap, Flt1, Fastkd3, Cdk2, Etaa1, Wbp11, Zfp687, Polr2m, Kif20b, Rras2,
Sesn2, Haus3, Ppan, Cemip2, Thoc3, Fus, Pkn3, Soat1, Cchcr1, Lsm3, Spata13, E2f1, Cpsf2, Rrp1b, Snrnp40, Spart, Skp2, Psmd7, Tfdp1, Tinf2, Timm50, Iars1, Ppp1r15b, Lrp5, Slc8b1,
Alms1, Rrm1, Stk4, Brix1, Rps3, Ppfia1, Bend3, Ddx21, Eif5b, Mlec, Rps4x, Slk, Supt16, Cenph, Cdc25a, Tmed9, Rps18, Wars1, Lamc2, Larp7, Polq, Fam91a1, Ubap2l, Myg1, Pak2,
Dctd, Ckap2l, Nup153, Ivns1abp, Etf1, Map3k20, Adss2, E2f2, Vdac2, Shmt1, Pawr, Mreg, Lmnb1, Msi1, Trim28, Gabpb2, Vcp, Incenp, Grb10, Homer3, Atp5f1b, Lsr, Tmed2, Eme1, Pmf1,
Mdc1, Scube3, Ddx20, Hspa4, Ccnb2, Ak2, Smad4, Ppp4r3a, Lsm8, Hspe1, Fbxw8, Cenpn, Sec61a1, Arhgap11a, Trim25, Exosc3, Tubb6, Lin9, Ccng1, Ect2, Brca2, Scpep1, Sox13, Adam17, Rps10,
Txn1, Eya4, Gtf2f1, Riok2, Mtap, Nefm, Gcfc2, Tmpo, Dcp1a, Cotl1, Greb1, Uhrf1, Snrpd2, Gjd3, Rbm3, Snrpd1, Abce1, Phb2, Bbx, Slc25a5, Nedd4, Nfatc3, Hmg20b, Dstn, Ptpn21,
Usp44, Pinx1, Mia2, Ppp4r3b, Eif3g, Rbpms, Hdgf, Dpp4, Pakap, Lsm2, Cnn3, Fanci, Thyn1, Msantd3, Col4a1, Ptk2, Tinagl1, Got2, Fubp3, Nbn, Rcbtb2, Uevld, Naa50, Zfp41, Cdc6,
Pprc1, Eprs1, Hnrnpu, Wwc2, Rad21, Cdv3, Dek, Rbbp8, Smtn, Cnot1, Ints2, Hnrnpc, Chlsn, Dnajc2, Psmd13, Cenpu, Psma3, Oip5, Eaf1, Rpl15, Ndc80, Rfc2, Gng5, Tent2, Lyn,
Rps27a, Sinhcaf, Surf4, Pth1r, Tma16, Cdk7, Pim1, Stil, Kif14, Card10, Usp1, Gli2, Ryk, Sox7, Cwf19l2, Suv39h2, Mcm2, Abcf1, Mta2, Slc7a6, Ttf2, Cops7a, Zfp422, Bud23, Actn4,
Nphp1, Esf1, Timeless, Gtpbp10, Tubb4b, Umps, Crabp2, Gbx1, Nip7, Nup88, Hmga1, Gar1, Kntc1, Pitrm1, Tbc1d1, Hjurp, Hexim1, Ddx54, Lin28b, Sarnp, Baz1b, Cks2, Ncapd3, Eri2, Mycn,
Cand1, Cndp2, Pnrc2, Virma, Kif11, Wdr43, Prpf19, Caprin1, Imp4, Gorasp2, Pde7a, Rtcb, Baz2a, Rfc4, Actn1, Ube2g2, Cdt1, Smarcd2, Ifi30, Dspp, Pofut1, Nasp, Clint1, Arl6ip6, Ctnna1,
Cad, Mapk12, Usp6nl, Ilf2, Pip5k1a, Eif3d, Mrps18b, Clcn5, Smu1, Ccdc14, Hnrnpm, Plekhh1, Patj, Ccdc77, Ccdc18, Pwwp2b, Rpl6, Ahctf1, Hnrnpk, Rffl, Rnaseh2a, SGO2, Prim2, Fkbp1a, Prmt1,
Trim59, Pclaf, Elf4, Ddx56, Nup188, Slc39a8, Mcm3, Cnmd, Smo, Rhno1, Pus1, Aldh18a1, Rcc2, Rps13, Dcaf1, Sparc, Dtx4, Spsb4, Nucks1, Cmklr1, Hnrnpl, Nedd1, Plekha8, Slc12a7, Mcmbp,
Cryz, Fcf1, Ccdc86, Hmgb1, Clu, Psmd2, Prpf40a, Cct3, Ppp1r8, Ncaph2, Dennd6a, Ipo7, Cstb, Rack1, Mphosph6, Cks1b, Ildr2, Btaf1, Pigl, Cbx5, Dhcr24, Actg1, Nemp1, Eif1ad, Msrb3,
Gga2, Isy1, Nsmce2, B4galt1, Taf2, Cmtm7, Zfp710, Mcm4, Angpt2, Ints11, Eif4ebp1, Mttp, Dld, Erp29, Bcl2l12, Rhobtb3, Mip, Fkbp11, Ppie, Rad51, Plk1, Arhgef39, Eef1d, Fabp3, Nup37,
Pnp, Eif6, Rpl41, Mat2a, Cenpe, Fst, Wnt7a, Lmnb2, Fastkd2, Sumo3, Nsun2, Swap70, Utp6, Pdcd11, Asf1b, Mcm8, Rps8, Stip1, Gtf2h3, Psmd1, Zc3h14, Plekhg3, Nup93, Arl5b, Taf15,
Xpo4, Psmg1, Kif15, Ptges3, Utp4, Hkdc1, Ezh2, Lrrc59, Pitpnb, Rpa2, Zc3h18, Bcam, Chd1, Nup107, Fkbp3, Pdcd6ip, Lyar, Ap1s3, Adi1, Ebp, Ube2t, Cdc45, Podxl, Prpf8, Bub3,
Pola2, Xpnpep1, Melk, Dhx8, Retreg1, Rae1, Exosc2, Ppid, Cyb5d1, Rpl30, Cep57, Stk24, Stard8, Sapcd2, Pard6b, Urb2, Col4a2, Enox2, Spag5, Pold1, Sack1d, Syncrip, Rrm2, Msto1, Cct5,
Nif3l1, Sf3b4, Hcfc1, Mtfr2, Cdk8, Rpl12, Ptbp3, Ubr7, Ctps1, Nabp1, Bms1, Dars2, Nmral1, Erbin, Mthfd2, E2f7, Psmd12, Palm3, Cyp39a1, Bcat1, Cops3, Ltbp1, Xpo5, Mad2l1, Srsf6,
Ccne2, Nop58, Dsn1, Eif4e, Urb1, Hmgn2, Taf5l, Cep43, Gtpbp4, Dnph1, Aldh16a1, Snrpd3, Ift74, Taf1d, Haus2, Apex1, Rfwd3, Tut1, Tfap4, Myh9, Pms1, Polr1a, Sin3a, Gcsh, Gapdh,
Fkbp4, Thumpd1, Bclaf1, Irx5, Cartpt, Sipa1l1, Tmem123, Ddx11, F2r, Srsf3, Hnrnpa1, Nop2, Ncbp2, Sass6, Armcx4, Sod1, Tamm41, Gemin5, Topors, Rrp8, Stxbp2, Vangl1, Poc1a, Pds5a, Fubp1,
Itpr3, Srsf9, Wdr12, Wdr62, Adpgk, Rpl21, Tmprss2, Ammecr1, Map3k7, Larp4, Gnl3, Sox17, Ddias, Dgcr8, Cul1, Cdc123, Gins3, Nop56, Tdp2, Kdm5a, E2f8, Lgmn, E2f5, Mcm10, Snrpa,
Naa10, Sec23b, Rmp64, Trmt10a, Nono, Nudt15, Ca14, Sh2b3, Ints9, Sec31a, Katna1, Nup50, Casp2, Fgfr4, Eogt, Akap8, Cip2a, Spdl1, Dars1, Tuba1b, Zranb3, Terf1, Eif3b, Gtf2e1, Nsl1,
Rps9, Ruvbl1, Prss23, Thoc6, Nefl, Snrpf, Jade3, Mest, Cyfip1, Cep89, Ppp6r3, Cnn2, Rnaseh2b, Cited1, Ctnnbl1, Cdca4, Vamp3, Thg1l, Nup160, Tfg, Hnrnpd, Peg10, Nars1, Mrps9, Plrg1,
Xrn2, Nudcd1, Ckap4, Smndc1, Ssbp1, Clmn, Dcp2, Chtf18, Snrpe, Adgra3, Anp32b, Ddb1, Myof, Mbtd1, Eif5, Srsf5, Psrc1, Papola, Plaur, Psme3, Srpk1, Itga5, Satb2, Dusp16, Nfyb,
Smc6, Eif1ax, Kif20a, Rad51ap1, Seh1l, Prpf3, Ctsl, Dera, Knl1, Mfsd1, Cfap20dc, Tlk1, Tedc2, Parl, Dclre1b, Rars1, Msh6, Tdg, Srp72, Adk, Ranbp1, Cryab, Ppp4c, Zw10, Tead2,
Iqgap3, Palld, Rps17, Impdh2, Psmc6, Cebpz, Morc4, Slc2a1, Tjap1, Socs6, Nsmce4a, Topbp1, Psma1, Snrnp35, Rcbtb1, Flnb, Coq7, Rassf3, Btf3, Aatf, H2az2, Sp1, P4hb, Recql, Ccnd3,
Fam98b, Frmpd1, Atad2, Tanc1, Ptcd3, Knop1, Ncbp1, Rbbp4, Hsp90b1, Wdr3, Bora, Prep, Rps6ka3, Mcm5, U2af1, Csrp1, Arhgap10, Kif23, Eif4g1, Ranbp2, Zbtb18, Nup155, Taf7, Pno1, Atf3,
Snx2, Tmem144, Pitx1, Anapc1, Dkc1, Sdad1, Cep76, Mtr, Nup54, Mki67, Tipin, Trip12, Tpr, Gnl2, Mrpl19, Pold3, Nolc1, Zfp106, Sec23ip, Abracl, Ewsr1, Bard1, Xkr5, Scube2, Mybbp1a,
Fhl2, Ythdf1, Cdcp1, Tor1aip1, Mob1a, ZNF280B, Hax1, Map3k11, Kif24, Timm17a, Ccn1, Vrk3, Mob3b, Igf2bp3, Trip13, Yap1, Rps15a, Smc3, Ccne1, Ube2i, Mastl, Cep192, Rplp1, Fiz1, Ankrd33b,
Dna2, Tceal9, Ddx27, Plp2, Ajuba, Syde2, Igf2bp1, Plagl1, Spice1, Thop1, Ssr1, Hdlbp, Suclg1, Rps16, Misp3, Tgif2, Net1, Cbfb, Txndc12, Blmh, Eif3l, Spidr, Btbd17, Cdc37, Colgalt1,
Pkm, Iars2, Cenpa, Rpl18, Tk1, Cdca2, Ldlrap1, Smc4, Srsf2, St14, Ebna1bp2, Psmd4, Metap2, Cdc34, Emd, Pcgf5, Vamp8, Dhx15, Rfc3, Sephs1, Rbms2, Itprip, Clspn, Ndrg1, Drg1, Plk3,
Mat2b, Plagl2, Adissp, Eif4a3, Hnrnpll, Crtap, Haus1, Psmb7, Ublcp1, Cpn1, Atp13a3, Dhx38, Esyt1, Kat14, Cdk4, Greb1l, Bub1, Pola1, Nudc, Numa1, Strap, Flna, Dlst

Study: GSE153836
